BRD-K73261812_-666_HCC515_24.0_h_10.0_um
Homo sapiens, Harmonizome dataset LINCS L1000 CMAP Signatures of Differentially Expressed Genes for Small Molecules

Set type: small molecule perturbation
Association: gene-small molecule associations by differential expression of gene following small molecule perturbation
Measurement: gene expression by L1000 assay

Increased expression (31):
AARS1, ABCC3, ARHGEF2, ASNS, AZGP1, CAST, CBS, COL11A1, DDIT3, DPT, EIF4EBP1, GARS1, HERPUD1, LGALS4, MTHFD2, NUPR1, PCK2, PHGDH, PSAT1, PYCR1, S100P, SARS1, SHMT2, SLC38A1, SLC7A11,
TARS1, TSC22D3, TXNIP, VEGFA, XPOT, YARS1

Decreased expression (16):
1060P11.3, CCNA1, HP, IGFBP3, KRT17, MAMLD1, NDP, PAICS, PIK3R1, PPIF, RGS1, SGK1, TBC1D4, TFPI2, TMEM45A, WNT5A
